6hr lomustine
Rattus norvegicus, Enrichr library TG GATES 2020

Set type: genes differentially expressed in rat or human cells and tissues after a compound
Resource: https://toxico.nibiohn.go.jp/english/

Genes (84):
Rnf6, Lratd2, Fbn1, Chchd4l1, Usf3, Slc4a4, Abca1, Col1a1, Col6a3, Crebbp, Ago2, Macf1, Trio, Bltp1, Sptbn1, Mmp14, Paip1, Lss, Ash1l, Marcks, Dync1h1, Fabp5, Pdcd4, Nfyb, Syne2,
Nacc2, Usp34, Lrp1, Il6st, Mdm4, Cxcl11, Ptprb, Ddx6, Zfhx4, Ubr4, Nol4, Col4a1, Igf2r, Onecut2, Vwf, LOC102555400, Ndst1, Krt10, Zbtb20, Ncor1, Rnf213, Cxcl9, Fat1, LOC100912449, Mycbp2,
Apob, Ahnak, LOC102549942, Sv2b, Hectd1, Synpo, Kcnma1, Hnrnpu, Dusp6, Mgam, Adam10, Zfyve26, Col1a2, Golga4, Klf6, Plec, Akap9, Mterf2, Dhx9, Rhbdf1, Parp4, Srrm2, Golgb1, Adgrf5, Ltc4s,
Cbx1, Tnrc6b, Cpd, Ubn2, Lrp6, Prrc2c, Zfp318, Sema6d, Lamc1
